BRD-K03814443_-666_MCF7_6.0_h_10.0_um
Homo sapiens, Harmonizome dataset LINCS L1000 CMAP Signatures of Differentially Expressed Genes for Small Molecules

Set type: small molecule perturbation
Association: gene-small molecule associations by differential expression of gene following small molecule perturbation
Measurement: gene expression by L1000 assay

Increased expression (52):
- GJA1 (gap junction protein alpha 1)
- 1060P11.3
- KLK5 (kallikrein related peptidase 5)
- EPHA4 (EPH receptor A4)
- CDKN2A (cyclin dependent kinase inhibitor 2A)
- RND3 (Rho family GTPase 3)
- WFDC2 (WAP four-disulfide core domain 2)
- SCGB2A2 (secretoglobin family 2A member 2)
- PLK2 (polo like kinase 2)
- CITED2 (Cbp/p300 interacting transactivator with ED-rich tail 2)
- SCGB2A1 (secretoglobin family 2A member 1)
- TPSAB1 (tryptase alpha/beta 1)
- EIF5A (eukaryotic translation initiation factor 5A)
- TAGLN2 (transgelin 2)
- NR1H2 (nuclear receptor subfamily 1 group H member 2)
- CCDC86 (coiled-coil domain containing 86)
- MME (membrane metalloendopeptidase)
- SCGB1D2 (secretoglobin family 1D member 2)
- JUNB (JunB proto-oncogene, AP-1 transcription factor subunit)
- RTN2 (reticulon 2)
- VTCN1 (V-set domain containing T cell activation inhibitor 1)
- PAPSS2 (3'-phosphoadenosine 5'-phosphosulfate synthase 2)
- RGS1 (regulator of G protein signaling 1)
- SOCS2 (suppressor of cytokine signaling 2)
- HLA-DQA1 (major histocompatibility complex, class II, DQ alpha 1)
- KLF4 (KLF transcription factor 4)
- SGK1 (serum/glucocorticoid regulated kinase 1)
- TNFSF10 (TNF superfamily member 10)
- BMP2 (bone morphogenetic protein 2)
- ENPP2 (ectonucleotide pyrophosphatase/phosphodiesterase 2)
- EGFR (epidermal growth factor receptor)
- DPP4 (dipeptidyl peptidase 4)
- TPSB2 (tryptase beta 2)
- PRDX2 (peroxiredoxin 2)
- RGS2 (regulator of G protein signaling 2)
- GEM (GTP binding protein overexpressed in skeletal muscle)
- CHI3L1 (chitinase 3 like 1)
- CA2 (carbonic anhydrase 2)
- PRKAR2B (protein kinase cAMP-dependent type II regulatory subunit beta)
- EXT1 (exostosin glycosyltransferase 1)
- RNF167 (ring finger protein 167)
- IDO1 (indoleamine 2,3-dioxygenase 1)
- ARL4C (ARF like GTPase 4C)
- TNFRSF21 (TNF receptor superfamily member 21)
- LMO4 (LIM domain only 4)
- KLK8 (kallikrein related peptidase 8)
- SLPI (secretory leukocyte peptidase inhibitor)
- TMSB15A (thymosin beta 15A)
- SST (somatostatin)
- DUSP1 (dual specificity phosphatase 1)
- SLC25A14 (solute carrier family 25 member 14)
- MAP7 (microtubule associated protein 7)

Decreased expression (43):
AGR2, ALDH1A1, ANK2, CD93, CEACAM6, CES1, CRISP3, DDX21, DDX3Y, EIF1AY, EIF4G1, F13A1, FABP1, GPRC5A, HCAR3, IGFBP1, IL1R2, IL6ST, IQGAP1, KCTD12, LDLR, MAGEA3, MAGEA6, MAPK13, MGP,
MUC5B, PGD, PHLDA1, PLAC8, PPP1R3C, PSPH, PVALB, RPS4Y1, RRP8, RRS1, SERPINA3, SLC20A1, TCN1, TFF3, TM4SF1, TSPAN8, TSPYL5, UAP1
